LJP006 A549 24H-radicicol-1.11
Homo sapiens, Enrichr library LINCS L1000 Chem Pert

Set type: genes differentially expressed after treatment with a drug or compound
Resource: https://clue.io/

Up-regulated or higher (54):
TNFSF10 TRIM22 EGFR P3H2 HMOX1 TUBB6 MAOA TPR IL7R BHLHE41 SLC35D1 COL4A5 P4HA2 ZNF91 SATB1 PTPRN2 SLC16A1 BCL11A DAB2 NXN MYB ST6GALNAC2 DICER1 KCNJ16 AGTR1
VCAN ATP6V1G1 LRRC8D BID DACH1 CFTR HSPA4 PXDN DLK1 RBKS CHST15 ZKSCAN1 DNAJC6 CLU BST2 SH3BP5 MTSS1 KRT6A IGFBP7 TNFAIP2 CD9 KCNJ2 PBX1 IFI27 TNPO1
HOXA5 SCNN1A SDC4 BBX

Down-regulated or lower (34):
- AMDHD2 (amidohydrolase domain containing 2)
- ARL4C (ARF like GTPase 4C)
- CCNF (cyclin F)
- CD69 (CD69 molecule)
- CRIP1 (cysteine rich protein 1)
- CRIP2 (cysteine rich protein 2)
- DUSP6 (dual specificity phosphatase 6)
- FOSL1 (FOS like 1, AP-1 transcription factor subunit)
- GGCT (gamma-glutamylcyclotransferase)
- H1-0 (H1.0 linker histone)
- HPGD (15-hydroxyprostaglandin dehydrogenase)
- IER2 (immediate early response 2)
- IER3 (immediate early response 3)
- LSM5 (LSM5 homolog, U6 small nuclear RNA and mRNA degradation associated)
- LUM (lumican)
- MCL1 (MCL1 apoptosis regulator, BCL2 family member)
- MCUB (mitochondrial calcium uniporter dominant negative subunit beta)
- MSX1 (msh homeobox 1)
- PHLDA1 (pleckstrin homology like domain family A member 1)
- PHLDA2 (pleckstrin homology like domain family A member 2)
- PRSS3 (serine protease 3)
- PTGS2 (prostaglandin-endoperoxide synthase 2)
- RHOB (ras homolog family member B)
- RRM2 (ribonucleotide reductase regulatory subunit M2)
- SGCB (sarcoglycan beta)
- SNRNP25 (small nuclear ribonucleoprotein U11/U12 subunit 25)
- STEAP1 (STEAP family member 1)
- STMN1 (stathmin 1)
- STX1A (syntaxin 1A)
- SULF1 (sulfatase 1)
- TUBB2A (tubulin beta 2A class IIa)
- UBE2E3 (ubiquitin conjugating enzyme E2 E3)
- UBE2S (ubiquitin conjugating enzyme E2 S)
- YWHAH (tyrosine 3-monooxygenase/tryptophan 5-monooxygenase activation protein eta)
